CPC006 A549 24H-zm 336372-102.71
Homo sapiens, Enrichr library LINCS L1000 Chem Pert

Set type: genes differentially expressed after treatment with a drug or compound
Resource: https://clue.io/

Up-regulated or higher (37):
- CBLL1 (Cbl proto-oncogene like 1)
- C11orf71 (chromosome 11 open reading frame 71)
- PPIL2 (peptidylprolyl isomerase like 2)
- ELOC (elongin C)
- APOBR (apolipoprotein B receptor)
- AP2S1 (adaptor related protein complex 2 subunit sigma 1)
- TAF1A (TATA-box binding protein associated factor, RNA polymerase I subunit A)
- CALM1 (calmodulin 1)
- PRCP (prolylcarboxypeptidase)
- TNFRSF9 (TNF receptor superfamily member 9)
- NR0B1 (nuclear receptor subfamily 0 group B member 1)
- RAE1 (ribonucleic acid export 1)
- CYP51A1 (cytochrome P450 family 51 subfamily A member 1)
- GDI2 (GDP dissociation inhibitor 2)
- ADH5 (alcohol dehydrogenase 5 (class III), chi polypeptide)
- ZNF839 (zinc finger protein 839)
- STX1A (syntaxin 1A)
- CTBP2 (C-terminal binding protein 2)
- AHR (aryl hydrocarbon receptor)
- PPFIBP2 (PPFIB scaffold protein 2)
- THAP11 (THAP domain containing 11)
- TRIM13 (tripartite motif containing 13)
- RAD50 (RAD50 double strand break repair protein)
- GLRA2 (glycine receptor alpha 2)
- KAT8 (lysine acetyltransferase 8)
- CCDC144A (coiled-coil domain containing 144A)
- KLHL20 (kelch like family member 20)
- NR0B2 (nuclear receptor subfamily 0 group B member 2)
- HOMER2 (homer scaffold protein 2)
- CACTIN (cactin, spliceosome C complex subunit)
- BTF3P11 (basic transcription factor 3 pseudogene 11)
- SLC5A6 (solute carrier family 5 member 6)
- EPN2 (epsin 2)
- ASIC2 (acid sensing ion channel subunit 2)
- UBQLN2 (ubiquilin 2)
- NAV2 (neuron navigator 2)
- ATP6V0E1 (ATPase H+ transporting V0 subunit e1)

Down-regulated or lower (57):
- DNAJC1 (DnaJ heat shock protein family (Hsp40) member C1)
- WASF3 (WASP family member 3)
- ANKRD12 (ankyrin repeat domain 12)
- CACNA1I (calcium voltage-gated channel subunit alpha1 I)
- POP4 (POP4 ribonuclease P/MRP subunit)
- CLN3 (CLN3 lysosomal/endosomal transmembrane protein, battenin)
- CENPC (centromere protein C)
- AAK1 (AP2 associated kinase 1)
- BABAM2 (BRISC and BRCA1 A complex member 2)
- PPID (peptidylprolyl isomerase D)
- CNIH1 (cornichon family member 1)
- VPS28 (VPS28 subunit of ESCRT-I)
- ANKRD36BP2 (ankyrin repeat domain 36B pseudogene 2)
- P2RY13 (purinergic receptor P2Y13)
- CPS1-IT1 (CPS1 intronic transcript 1)
- MAPK13 (mitogen-activated protein kinase 13)
- NTRK2 (neurotrophic receptor tyrosine kinase 2)
- EGR4 (early growth response 4)
- FKBP1A (FKBP prolyl isomerase 1A)
- ANKRA2 (ankyrin repeat family A member 2)
- CADM4 (cell adhesion molecule 4)
- ITIH4 (inter-alpha-trypsin inhibitor heavy chain 4)
- ASB8 (ankyrin repeat and SOCS box containing 8)
- CALU (calumenin)
- GFI1B (growth factor independent 1B transcriptional repressor)
- CGA (glycoprotein hormones, alpha polypeptide)
- CEP135 (centrosomal protein 135)
- CD81 (CD81 molecule)
- CLEC16A (C-type lectin domain containing 16A)
- EML3 (EMAP like 3)
- APPBP2 (amyloid beta precursor protein binding protein 2)
- DIDO1 (death inducer-obliterator 1)
- CAPNS1 (calpain small subunit 1)
- ATRX (ATRX chromatin remodeler)
- GNA15 (G protein subunit alpha 15)
- POLD4 (DNA polymerase delta 4, accessory subunit)
- MAMLD1 (mastermind like domain containing 1)
- MOG (myelin oligodendrocyte glycoprotein)
- EP300 (EP300 lysine acetyltransferase)
- LAMA3 (laminin subunit alpha 3)
- OR10J1 (olfactory receptor family 10 subfamily J member 1)
- ARL4D (ARF like GTPase 4D)
- GNPDA1 (glucosamine-6-phosphate deaminase 1)
- PIK3R3 (phosphoinositide-3-kinase regulatory subunit 3)
- GRM1 (glutamate metabotropic receptor 1)
- COPS7B (COP9 signalosome subunit 7B)
- ATP8B4 (ATPase phospholipid transporting 8B4 (putative))
- HFE (homeostatic iron regulator)
- CALR (calreticulin)
- OXCT1 (3-oxoacid CoA-transferase 1)
- GRIN1 (glutamate ionotropic receptor NMDA type subunit 1)
- ESR1 (estrogen receptor 1)
- CD320 (CD320 molecule)
- ADCY9 (adenylate cyclase 9)
- DKC1 (dyskerin pseudouridine synthase 1)
- CR2 (complement C3d receptor 2)
- BTD (biotinidase)
